Cortex Coexpressed Gene Module 2 PMID17101986
Mus musculus, Enrichr library HDSigDB Mouse 2021

Study: PMID:17101986
Set type: gene signatures collected for Huntington's disease research
Resource: https://www.hdinhd.org/

Genes (304):
Adam23, Adcy2, Adcyap1, Ahnak2, Ahsa1, Ajap1, Ankrd46, Ap1g2, Ap3s1, Appbp2, Arel1, Armcx2, Asns, Astn1, Asxl3, Atp2a2, Atp2b4, Atp6v1b2, Atp6v1c1, Atp6v1d, Atp6v1h, Atrnl1, B3galt2, Babam2, Basp1,
Baz1b, Bcl11a, Bcl2l2, Bean1, Becn1, Bmerb1, Bptf, Brd3, Brinp2, Btbd8, Cabp1, Cacna1c, Cacnb1, Cadps, Calb1, Calm1, Calm2, Calm3, Camk1g, Camk2g, Cap2, Cck, Ccnd2, Cdh12, Cdh13,
Cdk14, Cdk5, Cep350, Chad, Chga, Chl1, Chn1, Chrm3, Chrna7, Cited1, Clcn6, Clip2, Cnih3, Cnot1, Cops7a, Cops8, Crh, Ctnna2, Ctsb, Cux2, Cxadr, Cyria, Dclk1, Ddx11, Dgkz,
Dnm1, Doc2a, Dock3, Dok5, Dusp3, Dynll1, Dynlt3, Dzip3, Ebna1bp2, Ece2, Eif5, Elavl4, Enc1, Ensa, Epha4, Epha5, Ephb2, Eps15, Erc1, Erc2, Etv5, Extl1, Fam131a, Fam169a, Fam32a,
Fbxl2, Fgf13, Fhl2, Foxg1, Frmpd4, Fut9, Gap43, Gfra2, Ghitm, Glrb, Gnaq, Gosr1, Got1, Gria3, Gulp1, Hdac2, Hdac5, Hlf, Hopx, Hspa12a, Hspa4, Hspb3, Htr2a, Ids, Ikbke,
Ina, Ipcef1, Kalrn, Katnb1, Kazn, Kbtbd11, Kcnab2, Kcnb1, Kcng1, Kcnn1, Kcns1, Khdrbs3, Kif2a, Klk7, Ldb2, Ldoc1, Lmo4, Lrrc8b, Ly6h, Map1a, Map1b, Map3k5, Mapk10, Mapre2, Mast4,
Mboat7, Mcf2, Mdh1, Mea1, Mef2c, Meg3, Mettl3, Mgst3, Mnt, Mrpl28, Mtx2, Mxi1, Ncald, Ndufb6, Necab3, Nectin3, Nedd8, Nefl, Nefm, Nell1, Nell2, Nfe2l1, Nktr, Nnt, Nop14,
Norad, Nptx2, Nrcam, Nrg1, Nrxn2, Ntrk2, Nuak1, Olfm1, Optn, Osbpl1a, Pcsk1, Pdcd10, Pdxdc1, Pdzrn3, Peg10, Pex19, Pfn2, Phf8, Pi4ka, Pik3r1, Pink1, Pitrm1, Plch1, Pnma2, Ppef1,
Ppp2r5c, Prkcb, Prps2, Psmb7, Psmd1, Pth2r, Ptpn3, Ptprf, Ptprk, Ptprt, Qpct, R3hdm1, Rab22a, Rab4b, Rab6a, Rab6b, Ralb, Rap1gds1, Rap2a, Rapgef2, Rasa1, Rasl10a, Rbbp6, Rcan2, Reep1,
Rgs4, Rgs6, Rheb, Rhobtb1, Rims3, Rin1, Rph3a, Rps6ka5, Rps6kb2, Rtl8a, Rundc3a, Sall2, Samm50, Satb1, Satb2, Scaper, Sccpdh, Septin11, Septin4, Serinc3, Serpini1, Sez6l, Sfpq, Shank2, Shc2,
Shroom2, Slc17a7, Slc1a1, Slc30a3, Slc35d1, Slc9a6, Slitrk5, Smarcb1, Sncg, Snrnp200, Sp2, Sphk2, Spop, Spred2, Srp19, Srpk2, St6gal1, Star, Stat4, Stmn1, Stx1a, Sult4a1, Susd5, Syngr3, Synj1,
Syt1, Syt17, Tagln3, Tbr1, Tcf25, Tlk1, Tmsb10, Tmx4, Tnk1, Tomm20, Tox, Tppp, Ttc1, Tusc2, Txnl4a, Ubr5, Uchl1, Ugp2, Vamp7, Vapb, Vdac1, Vti1b, Wdr7, Wnt10b, Wsb2,
Ywhab, Ywhah, Zbtb20, Zrsr2-ps1
